Gene set: SA-1456170
Species: Homo sapiens
Database: Harmonizome dataset LINCS L1000 CMAP Chemical Perturbation Consensus Signatures
Set type: small molecule perturbation
Association: gene-small molecule associations by differential expression of gene following small molecule perturbation
Measurement: gene expression by L1000 assay

Increased expression (1):
RPS4Y1
